Perturbed factor: MYB (DataSet_03_171)
Organism: Homo sapiens
Source: KnockTF
Method: differential expression after knockdown or knockout of a transcription factor or cofactor; direction is not given

Most changed genes, in the source's order (500):
PTPMT1, MXD4, PIP4K2A, NAPSA, TOMM20, CLIC3, VPS36, RRP15, DPYSL3, NOC3L, CLDN1, CITED2, TACSTD2, CIRBP, PGM1, ABCA1, CCND1, AKR1C3, ANKRD33, ZNF467, MET, CALU, EHBP1L1, GNPNAT1, VGLL4,
MPHOSPH6, CHORDC1, CD99L2, IFITM3, SCNN1A, TIPIN, TOB1, TM7SF2, MUC1, LOC347376, DKC1, CXCL8, PNO1, CCDC92, DNAJC2, FASN, IFITM2, CA2, THOC7, CTPS1, PTPN1, PDCD6, NIFK, NDRG1, LOC388588,
EHD2, TTL, RAB31, DDIT4, SUSD2, BANF1, LOC648740, MRPL15, ENOPH1, PTRH1, PITX1, CEBPD, H3-3A, PAWR, MBTPS1, TRIAP1, CENPK, LOC147804, MST1, EXOSC9, SRPRA, HMGN4, PTGES, COX11, EPCAM,
GGCT, SMNDC1, PCSK7, NGRN, RAB7A, SPATA20, GMNN, SLC33A2, FGFBP1, STXBP2, RAB26, VCF1, LOC440926, NFE2, RHOU, FAM32A, MTFR1, KLHL24, KIF3B, PLEKHG4, SCRN1, ARPC1B, ESCO2, ADH5, FJX1,
S100A9, JARID2, NOLC1, GGH, REEP6, MOB1A, MAPK3, CHFR, H1-10, FBXL12, GSDMD, HOXA5, TAF1D, LOC439949, MCM10, MVP, FZD2, UGCG, H2AC19, NT5C3A, MT1F, STMN3, KIFBP, GSE1, HELZ2,
HMG20B, RNASEH2B, MTMR6, RNF20, EVI5L, CD9, EHD1, PRRG1, EIF3J, ZCCHC9, TTC31, ACTR6, CYBA, PAK1IP1, MAP7D3, ALDH1B1, CENPQ, INTS8, CUEDC1, WBP1, NOL7, NDUFB9, STAU2, MSRB3, ARL6IP1,
PTGES3, IMPA2, MYB, YPEL3, MRPL50, SAAL1, CMBL, ANAPC10, NTAQ1, ABCA3, GTF2H2, DHFR, PPAT, ZNF680, CDC50A, DSCC1, TFRC, KLF9, MIX23, PSMG1, CDA, PNPLA6, LDOC1, HMGCS1, ZMPSTE24,
SLCO2A1, KLC1, PTGER4, GRN, CYTH2, TUFT1, BTG3, CFAP251, TTC33, MAP3K6, EML3, GOLT1A, VMA12, PMS1, NRBF2, POLR2C, SAP30, SUB1, RNF138, MC1R, SPSB2, DUSP1, DPM3, EPHX1, NABP1,
DCAKD, RCC2, MKNK2, TUBGCP4, PPP3CB, ZZEF1, ZPR1, RNASET2, AIMP2, ZNF140, FAM162B, HSPA8, DTL, STIL, DLD, CTSD, MMD, SSBP1, S100A4, H2AC18, PEAR1, NSUN2, SIDT2, GXYLT1, HEBP1,
YPEL5, GBP2, CHAC2, CHMP2A, LSM6, GEMIN2, BAG2, STING1, BCAS2, FUCA1, MFGE8, MRPL48, AIP, XBP1, HSPH1, NUCB1, CKB, STK26, DGCR2, UAP1, NICN1, TFAM, ZNF239, BRIX1, DSN1,
ACTR3, CACNB3, HSPA4L, SACK1D, CDK6, NOL11, NUP35, PHGDH, NCAPG, RAVER2, RPL14, GINS2, SLC2A6, FADS2, SSR1, PFKFB4, SLBP, EIF2B3, NOL8, INTS2, BYSL, MAD2L1, ALKBH7, FHOD1, PNN,
UTP18, NARS2, DOCK11, METTL5, LYAR, SFTA1P, DNTTIP1, COL6A1, MRPL19, FAM81A, H2AC6, RPL31P11, NRIP1, CBS, DHX29, DDX46, VRK2, FOXO4, CD63, RFC5, GPC1, STAMBPL1, CBX5, PIGQ, GARRE1,
TMEM205, AHNAK2, CHMP1B, DDHD1, BCKDHA, SLC25A1, HELLS, PHIP, CFLAR, PRSS23, HAT1, HMGB1, MOK, GALK1, PANX2, HIBADH, BAP1, OCEL1, C1RL, TTC27, PRKRA, STX10, CRK, RPRD1A, SMARCC1,
LAMB2, ZWILCH, G6PC3, MRPL47, ADM2, UTP6, ADI1, TUBE1, INSIG1, GLS, ADAM8, NGLY1, TUBB4A, IAH1, MINPP1, SPACA6, HLA-DMA, QSOX2, ZNF18, TIMM9, D2HGDH, RPF1, RAP1GAP, YWHAG, YBX2,
CAPN5, SCD, NDUFAB1, SMOX, LMBR1, ATAD2, IL10RB, THOC5, ZNF428, ECH1, NRBP2, GCA, C1GALT1, NDC80, NRSN2, FBXL15, YES1, PLSCR3, POLR2K, RCL1, SCARNA27, CDC5L, ANKRD1, GSTA4, TAF9,
AFG2B, CORO1C, PMAIP1, ITGA3, WARS2, LHFPL2, QDPR, NFXL1, TXNL1, ITPK1, SNHG1, HLA-E, STRAP, ALDH3B1, NFIB, CRIP1, ANLN, ITGB2, CHCHD3, NRAS, KIF22, NOP16, PDIA4, PSMC3, NUCB2,
CEBPB, MIR503HG, MSH6, VRK1, NUF2, NMD3, VEZT, HYLS1, HMMR, TPP1, RPL15, TNFAIP2, ALDH2, POLD4, MRPS35, GYG1, PATE3, ZNF30, PPT1, NUDT22, KCTD20, NOP56, ARL2, GPN3, SLC31A1,
PIK3R2, DNASE2, TTK, RAB5B, TM4SF1, RAB11FIP2, CHST15, WFDC3, SRRD, ABHD8, PSMD14, CBX1, SKP2, RAB1A, GFPT2, EPAS1, MAOA, MSRB2, BCL9, LAP3, TUBB3, CD83, MRS2, DLEU1, SNORD36A,
HSPA5, NKX2-1, SNN, ARHGAP18, RFC3, TSEN15, RNY4, UCHL3, MTERF3, RBMX, OTUD6B, FBXO5, LRFN3, EPHA2, ATL2, CAV2, SHQ1, ARSA, SNF8, DDX21, MVD, THBS3, GBA1, UFM1, NSMF,
PI4KAP2, PRR14, IFNAR1, G6PD, TPRKB, ATP13A1, MCL1, G3BP1, CTSB, CNFN, SMC3, PPOX, TBL1X, GNAI2, ARF6, SEC62, SLC35G1, BCL3, PRDX5, STARD7, EVL, MVB12A, CPAP, FBXO33, MTA2
